Organism: Homo sapiens
Source: Harmonizome dataset Tahoe Therapeutics Tahoe 100M Perturbation Atlas
Set type: drug perturbation
Association: gene-drug perturbation associations by differential expression of gene following drug perturbation
Measurement: gene expression by RNA-seq

Increased expression (100):
HSP90AB1 ERO1A PPP3CA FMNL2 VIM PLOD2 HSP90B1 ZFAND3 AKAP12 COPA SAMD4A CRIM1 ERRFI1 TPM3 TRIO AKAP13 KTN1 APP DYNC1H1 FNDC3B MLLT10 IGFBP3 RPS4Y1 GAPDH UBR5
ARIH1 GPRC5A NFAT5 MSN UBASH3B FLNB NPM1 TOP2A TPD52 LPP PABPC1 GLG1 CTNNA1 RBM39 DOCK4 P4HB PUM2 ERBIN GOLGA4 MATR3 ENO1 PPP2R2A CNOT1 SMURF2 RBM25
AP2B1 WDR43 WAC RNF145 POTEF COG5 ECT2 EEF1A1 PYGL PUM1 RICTOR CFDP1 MACF1 FNBP1L PICALM CCNL1 HSP90AA1 HNRNPC ANXA1 BNIP3L ELL2 EXT1 RERE MYH9 ADAM17
RAB18 CANX RBPJ BIRC6 PPP6R3 EIF1 PTK2 FAM107B NEDD4L PTPRJ SETD5 PGK1 YWHAZ FTO TRA2A ARHGAP26 SPTBN1 PDIA6 SIPA1L1 ANKRD11 CDC73 PDIA3 SLMAP HELZ SBF2

Decreased expression (100):
PM20D1, GRAMD1B, FTL, PDE4D, ROBO2, TXNRD1, TMSB10, MT2A, THSD4, TFPI2, IGF2, OSMR, EGR1, CYP1B1, BICC1, RPL23, WWOX, RPLP1, NTN4, RPS8, TFPI, NCOA7, RPS19, FTH1, SLC7A11,
RSPO3, RPS29, IGF1R, KYNU, RPL36, NAV3, EFNA5, HDAC9, ZNF804A, RPL19, MTHFD2L, SEMA3A, PRKN, NRG1, BMP5, CYP24A1, RPS21, CXCL2, NSUN6, NNMT, GLIS3, TDP2, ABCC2, NQO1, FBXL17,
MAML3, PITPNC1, NABP1, BICD1, RNF213, IMMP2L, MAP3K20, RIMS2, RPL28, SEMA3C, UQCRB, PDE10A, SPIDR, RPL35A, NEGR1, ASPH, NAALADL2, NFE2L2, SVIL, RPL38, RPS20, EDIL3, HMGB1, RPS2, RPS25,
CFLAR, AGO2, CCL2, ITFG1, FGG, RPL37A, ATP5F1E, PPP1R10, ITGA2, ADGRG6, TPT1, STAU2, FGB, PCLO, SSH1, RPL8, KLF6, BABAM2, METAP2, AREG, RPS12, RPS14, TRAPPC9, SERF2, EIF4G3

Gene set: Artemether_NCI-H2030
Artemether perturbation in NCI-H2030 cell line (Tahoe Therapeutics)
